Gene list: CPC008 A549 6H-vu0418947-2-10.0
Species: Homo sapiens
Database: Enrichr library LINCS L1000 Chem Pert
Set type: genes differentially expressed after treatment with a drug or compound
Resource: https://clue.io/

Up-regulated or higher (144):
- TRIM13 (tripartite motif containing 13)
- ACVR1 (activin A receptor type 1)
- PODXL (podocalyxin like)
- PPARG (peroxisome proliferator activated receptor gamma)
- NPAS2 (neuronal PAS domain protein 2)
- CYP2E1 (cytochrome P450 family 2 subfamily E member 1)
- CYP2A7P1 (cytochrome P450 family 2 subfamily A member 7 pseudogene 1)
- RFX1 (regulatory factor X1)
- SIRT3 (sirtuin 3)
- ATP6V0C (ATPase H+ transporting V0 subunit c)
- APC2 (APC regulator of Wnt signaling pathway 2)
- GYPA (glycophorin A (MNS blood group))
- FLJ42627 (uncharacterized LOC645644)
- TJAP1 (tight junction associated protein 1)
- ERG (ETS transcription factor ERG)
- C5 (complement C5)
- ZC3H7B (zinc finger CCCH-type containing 7B)
- CCDC144A (coiled-coil domain containing 144A)
- HTR5A (5-hydroxytryptamine receptor 5A)
- ASIC2 (acid sensing ion channel subunit 2)
- HLF (HLF transcription factor, PAR bZIP family member)
- PLXNA1 (plexin A1)
- MPC2 (mitochondrial pyruvate carrier 2)
- ITGAV (integrin subunit alpha V)
- CCNB2 (cyclin B2)
- PKP3 (plakophilin 3)
- PLCE1 (phospholipase C epsilon 1)
- PPP1R14B (protein phosphatase 1 regulatory inhibitor subunit 14B)
- SERPINB13 (serpin family B member 13)
- PSMD10 (proteasome 26S subunit, non-ATPase 10)
- PAX4 (paired box 4)
- SLC30A10 (solute carrier family 30 member 10)
- PRX (periaxin)
- GPATCH1 (G-patch domain containing 1)
- IFT122 (intraflagellar transport 122)
- RETREG2 (reticulophagy regulator family member 2)
- CACNA1G (calcium voltage-gated channel subunit alpha1 G)
- MOCS2 (molybdenum cofactor synthesis 2)
- SOS2 (SOS Ras/Rho guanine nucleotide exchange factor 2)
- PPP1R26 (protein phosphatase 1 regulatory subunit 26)
- DTNA (dystrobrevin alpha)
- PPIL2 (peptidylprolyl isomerase like 2)
- CYP51A1 (cytochrome P450 family 51 subfamily A member 1)
- DCAF11 (DDB1 and CUL4 associated factor 11)
- SRGN (serglycin)
- IMPG1 (interphotoreceptor matrix proteoglycan 1)
- EYA2 (EYA transcriptional coactivator and phosphatase 2)
- HAVCR1 (hepatitis A virus cellular receptor 1)
- C11orf71 (chromosome 11 open reading frame 71)
- RFPL2 (ret finger protein like 2)
- ALG8 (ALG8 alpha-1,3-glucosyltransferase)
- TCP11L1 (t-complex 11 like 1)
- EIF3B (eukaryotic translation initiation factor 3 subunit B)
- NOP14-AS1 (NOP14 antisense RNA 1)
- GTF2H3 (general transcription factor IIH subunit 3)
- CNPPD1 (cyclin Pas1/PHO80 domain containing 1)
- FOXG1 (forkhead box G1)
- UBE2C (ubiquitin conjugating enzyme E2 C)
- SLC22A5 (solute carrier family 22 member 5)
- DYRK2 (dual specificity tyrosine phosphorylation regulated kinase 2)
- APEX1 (apurinic/apyrimidinic endodeoxyribonuclease 1)
- CDC25B (cell division cycle 25B)
- AP2S1 (adaptor related protein complex 2 subunit sigma 1)
- BMAL1 (basic helix-loop-helix ARNT like 1)
- SPPL2B (signal peptide peptidase like 2B)
- STIMATE (STIM activating enhancer)
- SLC25A4 (solute carrier family 25 member 4)
- DBH (dopamine beta-hydroxylase)
- CRY2 (cryptochrome circadian regulator 2)
- AKR1B1 (aldo-keto reductase family 1 member B)
- PPFIBP2 (PPFIB scaffold protein 2)
- BRAP (BRCA1 associated protein)
- BIRC2 (baculoviral IAP repeat containing 2)
- PPIA (peptidylprolyl isomerase A)
- PAIP1 (poly(A) binding protein interacting protein 1)
- LDLRAP1 (low density lipoprotein receptor adaptor protein 1)
- ADCY9 (adenylate cyclase 9)
- FBXL12 (F-box and leucine rich repeat protein 12)
- CD300A (CD300a molecule)
- SYNRG (synergin gamma)
- CD44 (CD44 molecule (IN blood group))
- ABCA4 (ATP binding cassette subfamily A member 4)
- SQLE (squalene epoxidase)
- SRC (SRC proto-oncogene, non-receptor tyrosine kinase)
- APOOL (apolipoprotein O like)
- OGFRL1 (opioid growth factor receptor like 1)
- ADH5 (alcohol dehydrogenase 5 (class III), chi polypeptide)
- SLC38A6 (solute carrier family 38 member 6)
- CCNG2 (cyclin G2)
- PLS3 (plastin 3)
- SLC29A1 (solute carrier family 29 member 1 (Augustine blood group))
- ITGA4 (integrin subunit alpha 4)
- PPP1CC (protein phosphatase 1 catalytic subunit gamma)
- PLSCR2 (phospholipid scramblase 2)
- GRN (granulin precursor)
- COLGALT2 (collagen beta(1-O)galactosyltransferase 2)
- HS3ST3A1 (heparan sulfate-glucosamine 3-sulfotransferase 3A1)
- NOS3 (nitric oxide synthase 3)
- PRCP (prolylcarboxypeptidase)
- GHR (growth hormone receptor)
- ARHGAP35 (Rho GTPase activating protein 35)
- ADCY2 (adenylate cyclase 2)
- ANO10 (anoctamin 10)
- SLC38A7 (solute carrier family 38 member 7)
- NPRL3 (NPR3 like, GATOR1 complex subunit)
- TLCD3A (TLC domain containing 3A)
- CRYGB (crystallin gamma B)
- RPL31 (ribosomal protein L31)
- RNASEH2A (ribonuclease H2 subunit A)
- DDB1 (damage specific DNA binding protein 1)
- PLP1 (proteolipid protein 1)
- ERAL1 (Era like 12S mitochondrial rRNA chaperone 1)
- HUNK (hormonally up-regulated Neu-associated kinase)
- EIF3M (eukaryotic translation initiation factor 3 subunit M)
- SLC5A6 (solute carrier family 5 member 6)
- RNH1 (ribonuclease/angiogenin inhibitor 1)
- CPD (carboxypeptidase D)
- PRPF18 (pre-mRNA processing factor 18)
- SPINK2 (serine peptidase inhibitor Kazal type 2)
- ACO2 (aconitase 2)
- ASMTL (acetylserotonin O-methyltransferase like)
- FSCN1 (fascin actin-bundling protein 1)
- NKAPD1 (NKAP domain containing 1)
- USP15 (ubiquitin specific peptidase 15)
- ATXN10 (ataxin 10)
- ARHGEF3 (Rho guanine nucleotide exchange factor 3)
- SNAPC3 (small nuclear RNA activating complex polypeptide 3)
- FRZB (frizzled related protein)
- HEMK1 (HemK methyltransferase 1, mitochondrial release factors N(5)-glutamine)
- CRTC3 (CREB regulated transcription coactivator 3)
- ATP2B2 (ATPase plasma membrane Ca2+ transporting 2)
- PLXDC1 (plexin domain containing 1)
- GAPDH (glyceraldehyde-3-phosphate dehydrogenase)
- ITCH (itchy E3 ubiquitin protein ligase)
- CHRNA9 (cholinergic receptor nicotinic alpha 9 subunit)
- KIF5C (kinesin family member 5C)
- CEP170 (centrosomal protein 170)
- NPHP4 (nephrocystin 4)
- ENTPD4 (ectonucleoside triphosphate diphosphohydrolase 4)
- USF2 (upstream transcription factor 2, c-fos interacting)
- ATP5F1D (ATP synthase F1 subunit delta)
- PLXNB1 (plexin B1)
- SOD2 (superoxide dismutase 2)
- EHD2 (EH domain containing 2)

Down-regulated or lower (72):
CYP2A7, ERN1, DUSP4, ITGBL1, CHRNG, PTPRF, ABHD2, KIF14, DAXX, PDIA6, ARID3B, DRAP1, KCNH2, ARMH3, ATP5MJ, ATXN7L1, CPPED1, MYL9, FZD7, API5, IL1R1, CDK19, LYRM1, ESRRA, XPNPEP3,
CYB561D2, GABBR1, CRYZL1, CD86, PIK3C2B, ZNF862, ASPN, LINC01565, VGLL4, CACNA1I, GADD45A, EPB41L1, HLA-DMA, AKR7A3, EIF5A, CLEC7A, EGFR, STAT5B, PHGDH, CDKN1C, EML3, CALCRL, NPEPL1, HBB, ADAMTS7,
ARHGAP33, ASAP3, CEP135, MELK, NPM1, ARHGAP25, NRG1, CENPC, ZNHIT3, ABHD5, BABAM2, EED, ZNF821, LPGAT1, ARHGEF7, IL21R, PLA2G15, GTF2E2, XBP1, CLTB, GP2, CLPTM1
